# PRKCB knockdown 96h A375

Organism: Homo sapiens
Source: Enrichr library L1000 Kinase and GPCR Perturbations
Set type: genes differentially expressed after knockdown, knockout, mutation or overexpression of the named gene
Resource: https://clue.io/

Up-regulated or higher (300):
ACAA1, ACR, ACTR5, ADCYAP1R1, AFF3, AGRP, AKT2, AP5Z1, APAF1, APOBEC1, APOL3, ARFGEF2, ARFRP1, ARHGDIA, ARHGEF15, ARHGEF17, ARHGEF38, ATAT1, ATF7IP, ATP4A, ATP8A2, ATXN8OS, AVP, BACH1, BCL2,
BCORL1, BICD2, BRSK2, C22orf31, C22orf46P, CA11, CACFD1, CACNA1E, CALCB, CARD10, CBY1, CD180, CDADC1, CDC14A, CDON, CEACAM4, CENPB, CEP41, CLEC11A, CLEC1A, CLTCL1, CNNM2, CRHR2, CRISP1, CROCCP3,
CUL4B, CUL7, CYP2B6, CYP2R1, DCLK2, DDR1-DT, DGCR11, DGCR5, DHRS12, DIDO1, DIS3, DISC1, DKFZP434C153, DNAJC4, DOCK9, DPH5, DROSHA, E2F2, EBLN2, ECE1, EDA, EEF1A1, EEF1G, EFCAB6, EPM2A,
ESRRA, FAM124B, FAM182A, FASTKD2, FDFT1, FLJ13224, FN3K, FNDC8, FOXO4, FRAT1, FRMPD1, GDF11, GIT2, GMEB2, GNPDA1, GON4L, GPATCH1, GPR25, GPT, GRIA4, GRK4, GTF3C5, GTPBP1, H1-1, HCFC1,
HCG9, HDAC4, HDC, HELLS, HILPDA, HPS6, HUWE1, HYDIN, IBA57, IBTK, IDH3B, IL21, INPP5K, INTS3, IPPK, IQSEC3, IRS4, JMJD6, KCNA10, KCNAB3, KCNC1, KCNIP2, KCNJ10, KCNJ5, KCTD5,
KDM4A, KDM5A, KDM8, KEL, KIF17, KIF5C, KLF17P1, KLHL28, KLHL35, KMT2D, L3MBTL1, LATS1, LGI2, LHX3, LOC100131825, LOC100287483, LRRC8B, LYZL6, LZTS3, MAGI2, MAP1A, MAPK4, MAPK8, MAPK8IP3, MASP2,
MBTPS1, MCF2L-AS1, MEPE, MGAT5, MGC2889, MGST2, MIEF1, MKLN1, MLST8, MRM3, MRPL46, MTCL2, MTNR1B, MYC, MYH14, MYO1B, MYO7A, MYO9B, MYT1, NFKBIE, NKX6-1, NLGN3, NPDC1, NPRL3, ODAD2,
OR12D3, OR1D2, OR1E1, OR1G1, OR7A5, PACC1, PAPOLG, PAX1, PCNX2, PDCD6, PFKFB4, PGLYRP4, PGPEP1, PGS1, PHEX, PHF20, PILRA, PIP4K2B, PKLR, PLA2G10, PLA2G6, PLSCR2, POM121L2, POU3F3, PPP4R4,
PPP6R2, PROSER1, PSG11, PSTPIP1, PTGES2, PTPRS, RAB7A, RAD52, RASGRP2, RB1, RBPMS, RCVRN, RDH8, RGS12, RHOH, RHOQ, RNF40, RNF8, RPL23A, RPL23AP53, RPL5, RPS18, RPS24, RPS28, RPS4X,
RRAGC, RUNX2, SARDH, SATB1, SCAPER, SERPINA1, SIGLEC5, SIGLEC8, SLC12A4, SLC25A28, SLC39A2, SLC6A5, SNRNP35, SOHLH2, SOX10, SPTLC2, SREBF2, SSUH2, SSX7, ST13, STAM, STMN3, STYXL1, SUGP1, SUPT5H,
SYNGR4, TAF7L, TAS2R16, TASL, TBKBP1, TBL3, TCF20, TCP11, THAP3, TMCO6, TMEM8B, TMOD2, TNFRSF25, TNK1, TNNI3K, TOPORS, TPSAB1, TRAFD1, TRBC2, TRIM62, TRPV5, TSPYL2, TTLL4, TUT7, URB1,
UTP3, VAV2, WDR12, WFDC8, XCR1, ZBTB22, ZBTB40, ZC3H7B, ZDHHC17, ZEB1, ZFTRAF1, ZNF154, ZNF212, ZNF217, ZNF3, ZNF480, ZNF510, ZNF518A, ZNF556, ZNF696, ZNF7, ZNF79, ZSCAN32, ZSWIM1, ZXDC

Down-regulated or lower (300):
DAAM1, QPCTL, SLCO1A2, RAD51B, LOC79999, SSTR1, NCAPD3, SLC35B1, OR7E24, DNM1, TTTY15, CRISPLD2, CENPA, KIF22, RNF2, CMPK1, CRYBA1, BRCA1, ORC4, TFDP3, AKIRIN2-AS1, PLK4, H4C4, ZC3H14, CHRNB3,
CHRNA4, DAZAP2, GLP2R, CHD7, USO1, APPBP2, AP4M1, GRK6, CEMP1, COG2, ARL8B, DCAF15, CENPI, NEU2, NEK2, POU4F3, IQCE, CCDC33, DCAF17, NSL1, KRT85, STUB1, DLK1, MOB1A, ARHGAP1,
SLC9A5, TMEM39B, MAGEC3, PRICKLE3, VPS13D, HLA-E, MRE11, CCND3, SMIM2, RECQL5, KLRK1, CSN1S1, GUCY2D, FER1L4, ASTN1, DST, PHF24, TMEM50A, PXN, NCAPH2, CCNB1, BCOR, SLC35A2, TP53AIP1, PRKN,
TSC22D2, TIMCC, USP49, SMG7, KIF18A, PARPBP, C1orf159, CCT5, HFE, CYLC1, CDC27, MLL4, ADRA1A, CRACDL, LOC399904, KRT35, NUSAP1, PTTG2, KCNH2, BUB1, NQO1, CCDC85B, MUSK, SYNC, KIF15,
KRT37, ACRV1, MLPH, PPP1R37, SYT12, SNTB2, ABCC9, LEF1, CDT1, KIAA0087, MED25, ADGRF1, VSX1, CFAP70, SEC31B, NPEPPS, RECQL4, CDK2AP1, BIRC5, UPK2, BTD, LOC257152, STK25, HERC3, PCDHGA11,
DNAJC8, FZR1, ATP2B3, DGKQ, MROH9, PKD1P1, GTF2H5, ITGB5, BRCA2, TIMM10B, RNFT1, ZZEF1, PITPNA, ERVMER34-1, MGAT4C, NEIL3, LOC100130741, PPY2P, HHIPL2, LRP10, CYCS, FAM66D, TAAR3P, RASSF7, ESRP2,
SPC25, KCNC4, CHAF1B, WDHD1, FAM168A, BRF1, MR1, E2F1, FAM131A, FYCO1, SH3TC2, GP5, NRF1, COA1, SLC38A1, OR10C1, VTI1B, HOXD12, DELEC1, RFWD3, MOS, NAGLU, AP3M2, BCKDHB, OR2B6,
MYG1, COL14A1, KIF24, PGP, MED27, RAP2B, OR1F2P, CEPT1, PRIM2, PGRMC1, TPI1, ASPM, PPARG, CFAP44, ADGRE2, CYP2A7P1, DUS4L, ADNP2, PPIAL4A, ZNF137P, LBX1, ZSCAN2, HSPA12A, VWA7, TRPM3,
PDZD7, HTR7, PCDHA2, TMCO1, NTN3, REEP5, CPLX2, ABCB8, CACNB1, ENOPH1, DARS2, MTNR1A, ATF7, ORC5, CLASP1, JAK2, SCLY, LRRFIP2, CDC6, DENND3, SARS2, NFYA, RFC2, DRD3, NUDT7,
KLF12, NDUFA9, FAM186A, CDK10, IKZF3, ZNF287, LFNG, ERCC6L, RAD51, KCNE1, KLHL7, GATAD1, PDE3A, RPN1, VPS54, EXOG, DONSON, PTMA, CTDSPL, MTUS1, SLC9D1, DSTYK, OGG1, ARID4B, PIGC,
EXOC5, TIMELESS, ROM1, GLRA1, PSMD4, MPL, AKAP6, VOPP1, NPY2R, HTR7P1, GUCY2F, MRC2, PDS5A, CDKL5, DYNLT3, DNAJB2, HTR6, GJB3, TMED9, BNIP3, SLC5A4, TCF3, CFAP46, FSHR, KRT8P12,
SLC25A42, INSRR, MBD2, CNOT9, H2AX, SNRPD3, MT2A, LOC100129648, HAUS7, CLOCK, LMTK2, FOLR2, ELK4, CDCA3, GOLGA2P5, TRGV5, WNT8B, ANK2, TLE1, KRTAP5-9, ZNF484, NDUFS7, STX11, PPIP5K1, CCDC40
